Icatibant
Homo sapiens, Harmonizome dataset DeepCoverMOA Drug Mechanisms of Action

Link: https://pubchem.ncbi.nlm.nih.gov/compound/6918173
Set type: drug perturbation
Association: gene-small molecule associations by differential expression of gene following small molecule perturbation
Measurement: protein expression by mass spectrometry

High expression (100):
- ACTBL2 (actin beta like 2)
- PPP2R3A (protein phosphatase 2 regulatory subunit B''alpha)
- BBS9 (Bardet-Biedl syndrome 9)
- ABHD15 (abhydrolase domain containing 15)
- ZNF557 (zinc finger protein 557)
- CYBA (cytochrome b-245 alpha chain)
- BRK1 (BRICK1 subunit of SCAR/WAVE actin nucleating complex)
- MAN2C1 (mannosidase alpha class 2C member 1)
- REPS2 (RALBP1 associated Eps domain containing 2)
- RASSF3 (Ras association domain family member 3)
- MTUS2 (microtubule associated scaffold protein 2)
- EHF (ETS homologous factor)
- ATP6V0C (ATPase H+ transporting V0 subunit c)
- SCAND3 (SCAN domain containing 3)
- EEF1AKMT1 (EEF1A lysine methyltransferase 1)
- CARD10 (caspase recruitment domain family member 10)
- KLHL20 (kelch like family member 20)
- EFCAB7 (EF-hand calcium binding domain 7)
- FCHO1 (FCH and mu domain containing endocytic adaptor 1)
- B9D1 (B9 domain containing 1)
- PLEKHJ1 (pleckstrin homology domain containing J1)
- HROB (homologous recombination factor with OB-fold)
- VAMP8 (vesicle associated membrane protein 8)
- MAP3K20 (mitogen-activated protein kinase kinase kinase 20)
- CD320 (CD320 molecule)
- PCLAF (PCNA clamp associated factor)
- PPIL2 (peptidylprolyl isomerase like 2)
- PIGL (phosphatidylinositol glycan anchor biosynthesis class L)
- BHLHE40 (basic helix-loop-helix family member e40)
- SP100 (SP100 nuclear body protein)
- RLIM (ring finger protein, LIM domain interacting)
- FAM53C (family with sequence similarity 53 member C)
- CEP55 (centrosomal protein 55)
- RAC2 (Rac family small GTPase 2)
- HOXB9 (homeobox B9)
- IRF5 (interferon regulatory factor 5)
- MEX3C (mex-3 RNA binding family member C)
- ESAM (endothelial cell adhesion molecule)
- DCAF16 (DDB1 and CUL4 associated factor 16)
- NAPB (NSF attachment protein beta)
- TTC9 (tetratricopeptide repeat domain 9)
- RPUSD4 (RNA pseudouridine synthase D4)
- UBE2D3 (ubiquitin conjugating enzyme E2 D3)
- HNRNPA1 (heterogeneous nuclear ribonucleoprotein A1)
- SUMO1 (small ubiquitin like modifier 1)
- GINS4 (GINS complex subunit 4)
- NTN1 (netrin 1)
- ZIC5 (Zic family zinc finger 5)
- ARL6IP1 (ARL6 interacting reticulophagy regulator 1)
- SPCS1 (signal peptidase complex subunit 1)
- MSANTD4 (Myb/SANT DNA binding domain containing 4 with coiled-coils)
- RPS26P11 (ribosomal protein S26 pseudogene 11)
- IFITM3 (interferon induced transmembrane protein 3)
- CEBPA (CCAAT enhancer binding protein alpha)
- TMEM59 (transmembrane protein 59)
- LANCL3 (LanC like family member 3)
- KDM4D (lysine demethylase 4D)
- RACK1 (receptor for activated C kinase 1)
- ELOB (elongin B)
- ITGB8 (integrin subunit beta 8)
- FAM110A (family with sequence similarity 110 member A)
- UCK1 (uridine-cytidine kinase 1)
- ANP32A (acidic nuclear phosphoprotein 32 family member A)
- LDB1 (LIM domain binding 1)
- CNIH4 (cornichon family member 4)
- CTNNAL1 (catenin alpha like 1)
- PAQR7 (progestin and adipoQ receptor family member 7)
- NDUFB11 (NADH:ubiquinone oxidoreductase subunit B11)
- JPT1 (Jupiter microtubule associated homolog 1)
- MMACHC (metabolism of cobalamin associated C)
- RPA3 (replication protein A3)
- SPC24 (SPC24 component of NDC80 kinetochore complex)
- ELOC (elongin C)
- DUSP6 (dual specificity phosphatase 6)
- DDTL (D-dopachrome tautomerase like)
- ALKBH7 (alkB homolog 7, RNA demethylase)
- DKK1 (dickkopf Wnt signaling pathway inhibitor 1)
- GRHL1 (grainyhead like transcription factor 1)
- GPRC5A (G protein-coupled receptor class C group 5 member A)
- TMEM70 (transmembrane protein 70)
- IFNAR1 (interferon alpha and beta receptor subunit 1)
- NCS1 (neuronal calcium sensor 1)
- MIEN1 (migration and invasion enhancer 1)
- FANCC (FA complementation group C)
- YBX3 (Y-box binding protein 3)
- CSTPP1 (centriolar satellite-associated tubulin polyglutamylase complex regulator 1)
- DONSON (DNA replication fork stabilization factor DONSON)
- RPL30 (ribosomal protein L30)
- UBE2H (ubiquitin conjugating enzyme E2 H)
- NDUFA6 (NADH:ubiquinone oxidoreductase subunit A6)
- PTMA (prothymosin alpha)
- CHCHD4 (coiled-coil-helix-coiled-coil-helix domain containing 4)
- LYST (lysosomal trafficking regulator)
- FASTKD3 (FASTK mitochondrial RNA regulator 3)
- RPLP1 (ribosomal protein lateral stalk subunit P1)
- NTHL1 (nth like DNA glycosylase 1)
- BLZF1 (basic leucine zipper nuclear factor 1)
- COPZ1 (coat protein complex I subunit zeta 1)
- CDC25B (cell division cycle 25B)
- ARID5B (AT-rich interaction domain 5B)

Low expression (99):
IL17RD, ADPRH, ZG16B, SAXO6, PIP, ARHGDIB, XDH, VIM, ELAPOR2, PIK3C2B, HKDC1, MED8, AZGP1, FGG, PARPBP, MSLN, DEDD2, IQCJ-SCHIP1, TDRD9, ATXN1L, LCP1, MAN2A2, TRIM29, HMOX1, AKR1C2,
ABHD4, ATF6B, LRIG3, DCHS1, DDIT4, NKX2-8, SQSTM1, KSR2, MYBPC1, OSGIN1, F13A1, ZNF611, KLF13, BAHCC1, SERAC1, SH2B3, BLOC1S3, AFG1L, TLE1, JUN, OBSL1, HECW1, ZNF652, SIGMAR1, SERPINE1,
ZNF564, ST3GAL1, GFOD1, DOCK10, RAMAC, TANGO2, TNFRSF12A, ABCC3, NR4A1, ANKRD22, MAST3, GGT1, PFN2, TMEM120A, HBA1, ADCY7, RAD51D, B2M, C4BPA, ARHGEF40, ATF3, TNFSF9, CCDC28A, JAGN1, LRRC8B,
GNPTG, HSPG2, FGFBP1, TPM4, CD82, TULP4, TMC7, TTC8, CYP4F11, WWC3, C1QTNF3, AGPAT2, ACTR3B, RGN, ZNF808, CBR3, SERINC5, OGG1, SFI1, FHIT, FAT4, ATP6V0A1, CLU, ACTN2
